Organism: Homo sapiens
Source: Enrichr library LINCS L1000 Chem Pert
Set type: genes differentially expressed after treatment with a drug or compound
Resource: https://clue.io/

Up-regulated or higher (50):
ADCYAP1, ALDH7A1, ANK2, ARHGEF6, ARID4B, ARRB2, C5, CACNB2, CDH3, CEP104, CEP76, CFH, CFLAR, CUL4B, CXCL2, CXCL5, DBP, DLGAP2, ENTREP3, ERO1A, FAM131B, FSD1, GNAS, GRIK1, HTR5A,
INTS9, ITGA2B, JPT2, KCNK5, KLHL9, MARS1, NCR1, PGAM1, POLR1HASP, POLR2I, PRKG1, PSG1, TM4SF1, TMEM144, TPI1, ZNF329, ZNF821, ZNF839, ZNF84, ZNF93, ZNHIT1, ZNRF4, ZP2, ZPBP, ZRSR2

Down-regulated or lower (74):
- BUB1B (BUB1 mitotic checkpoint serine/threonine kinase B)
- ARPC2 (actin related protein 2/3 complex subunit 2)
- LINC01565 (long independently transcribed non-coding RNA 1565)
- DYNC1LI2 (dynein cytoplasmic 1 light intermediate chain 2)
- RARB (retinoic acid receptor beta)
- DBH (dopamine beta-hydroxylase)
- IFNA14 (interferon alpha 14)
- CD24 (CD24 molecule)
- CGREF1 (cell growth regulator with EF-hand domain 1)
- KDM3A (lysine demethylase 3A)
- ASMT (acetylserotonin O-methyltransferase)
- TMED10 (transmembrane p24 trafficking protein 10)
- ETV5 (ETS variant transcription factor 5)
- ACTL7A (actin like 7A)
- PEA15 (proliferation and apoptosis adaptor protein 15)
- PMP22 (peripheral myelin protein 22)
- CIB2 (calcium and integrin binding family member 2)
- CELSR3 (cadherin EGF LAG seven-pass G-type receptor 3)
- GATA3 (GATA binding protein 3)
- YWHAQ (tyrosine 3-monooxygenase/tryptophan 5-monooxygenase activation protein theta)
- NVL (nuclear VCP like)
- ERLIN1 (ER lipid raft associated 1)
- ACBD3 (acyl-CoA binding domain containing 3)
- TGFBR2 (transforming growth factor beta receptor 2)
- CASKIN2 (CASK interacting protein 2)
- PMPCA (peptidase, mitochondrial processing subunit alpha)
- NR2F6 (nuclear receptor subfamily 2 group F member 6)
- ABCB6 (ATP binding cassette subfamily B member 6 (LAN blood group))
- ST3GAL6 (ST3 beta-galactoside alpha-2,3-sialyltransferase 6)
- IFT74 (intraflagellar transport 74)
- KDELR2 (KDEL endoplasmic reticulum protein retention receptor 2)
- CYP17A1 (cytochrome P450 family 17 subfamily A member 1)
- ACSBG1 (acyl-CoA synthetase bubblegum family member 1)
- DLK2 (delta like non-canonical Notch ligand 2)
- TBC1D31 (TBC1 domain family member 31)
- AKR1C1 (aldo-keto reductase family 1 member C1)
- LIMCH1 (LIM and calponin homology domains 1)
- BAG4 (BAG cochaperone 4)
- CACNB1 (calcium voltage-gated channel auxiliary subunit beta 1)
- AVEN (apoptosis and caspase activation inhibitor)
- TP53BP1 (tumor protein p53 binding protein 1)
- RNH1 (ribonuclease/angiogenin inhibitor 1)
- HCG4B (HLA complex group 4B)
- EID1 (EP300 interacting inhibitor of differentiation 1)
- ATG3 (autophagy related 3)
- LINC00472 (long independently transcribed non-coding RNA 472)
- CALU (calumenin)
- CNOT6 (CCR4-NOT transcription complex subunit 6)
- ATP5MJ (ATP synthase membrane subunit j)
- PDE4DIP (phosphodiesterase 4D interacting protein)
- DPY19L1 (dpy-19 like C-mannosyltransferase 1)
- CD81 (CD81 molecule)
- CLN3 (CLN3 lysosomal/endosomal transmembrane protein, battenin)
- RRN3 (RNA polymerase I transcription factor RRN3)
- NPBWR2 (neuropeptides B and W receptor 2)
- COL18A1 (collagen type XVIII alpha 1 chain)
- SNX6 (sorting nexin 6)
- CYLC1 (cylicin 1)
- HLA-DMA (major histocompatibility complex, class II, DM alpha)
- CORO1A (coronin 1A)
- CASP3 (caspase 3)
- EPS8 (EGFR pathway substrate 8, signaling adaptor)
- ADAMTS7 (ADAM metallopeptidase with thrombospondin type 1 motif 7)
- PNLIPRP2 (pancreatic lipase related protein 2 (gene/pseudogene))
- HNRNPH2 (heterogeneous nuclear ribonucleoprotein H2)
- BRWD1 (bromodomain and WD repeat domain containing 1)
- CYLD (CYLD lysine 63 deubiquitinase)
- EAF2 (ELL associated factor 2)
- CACNA1I (calcium voltage-gated channel subunit alpha1 I)
- ADGRE5 (adhesion G protein-coupled receptor E5)
- ARHGAP35 (Rho GTPase activating protein 35)
- ITGB3 (integrin subunit beta 3)
- BNC2 (basonuclin zinc finger protein 2)
- SPR (sepiapterin reductase)

Gene set: CPC001 HCC515 6H-sdz nkt 343-10.0
